Organism: Homo sapiens
Source: Enrichr library Disease Perturbations from GEO
Set type: genes differentially expressed in disease samples or models against controls
Resource: http://www.ncbi.nlm.nih.gov/geo/

Up-regulated or higher (295):
ANKRD29, PPP3R1, DQX1, EMP3, VEPH1, ADAP2, KCTD11, EPDR1, CXCL9, BLMH, SEPTIN3, DBNDD1, RETSAT, MAPK13, TTYH3, GSTA4, MPPE1, SLURP1, FRMPD1, UNC93A, ARSF, PLPPR4, MFSD12, CYGB, KRT6A,
CRYZ, HBA2, NAPRT, S100A7, PRG2, LZTS1, COMTD1, CXADR, TPCN2, SERPINB13, IRF1, GSDMC, BCAN, IGFBP1, HBA1, TIMELESS, SACK1C, NFE2, ANOS1, LGALS3BP, HECW2, NCALD, CEP72, RGS5, PRSS12,
WNT5A, GPR143, PSEN2, PAPPA, CYP2E1, CCN3, C12orf56, CCDC146, GUCY2C, VSIG10L, COPG2, EPHA1, SPRR2D, KCNK1, LCE3D, AKR1B10, LEF1, FBXL20, CFAP251, PYCARD, COL3A1, SCD, SPRR1A, KRT74, SEMA4D,
HAL, RAB32, CGN, SLC25A36, RASL11B, RND2, CYB561A3, SOSTDC1, LOC400743, FRAS1, ANO8, TMEM45B, SPRR2B, TSPAN5, IDE, NUSAP1, DNAI3, KRT2, HACD1, CEMIP, GPR15LG, MCM4, SLC4A11, DBI, CSNK2A2,
DIO2, CA2, OCA2, CASP14, TNFSF10, RAB17, MYO6, MCOLN3, HES2, HMOX1, UPK1A, ASPM, PALLD, ZBED11, ACAD9, FAABTP, TRPM1, SERPINB3, ABHD17C, KRT10-AS1, TKTL1, ZC3H12C, IER5, BAMBI, PANK4,
DCT, GJB2, KRT72, NT5C3A, IRF9, GSTT1, FBN2, GMPS, CLIC3, GPSM2, THY1, SULF2, PARP14, PIM1, SPRR2G, TGM3, PCSK2, PITX1, RNA5S9, COL1A1, LCE3E, TRIM63, TGM1, SIRAL2, MYB,
MMP11, DSG3, CENPT, PSAPL1, TYMSOS, RAD51AP1, TYR, S100A8, IRAG2, ATP6V1C2, THEM5, DPP4, S100A9, PGM2, SLC39A6, GBP1, CKS2, RAB38, ARG1, MOXD1, E2F2, PLA2G7, CEP55, LIPM, SLCO4A1-AS1,
TSPAN10, RITA1, TYRP1, FLJ41455, HTATIP2, PLAAT1, ELOVL4, CTHRC1, IFI16, COMP, KRT78, CYP4F22, CCDC9B, RPS4Y1, KIF1A, CCNF, GJB6, HERC6, TRPV2, IGFBP7, HJURP, SPRR2F, PLCD4, MELK, LACC1,
RERG, SLC47A2, SLC6A15, ATP10B, ATP1B1, EPSTI1, SLC6A17, SYNCRIP, SH3BP5L, CCNB2, TNC, NDST1, LOC146481, SRXN1, SCO2, CISD1, CDC7, CSTA, PARP9, KITLG, LACTB2, IRAK3, PYDC1, CALML3, TM7SF2,
TBC1D16, NMU, KIF11, WIPI1, CALML5, SLC19A3, AZGP1, FABP5, FGD3, NCOA7, SPRR1B, SOX7, TSHZ2, QPCT, NPAS1, SEMA6A, INPP4B, FAT1, KRT25, PLGRKT, GBP4, EPHX3, SLC7A5, ALOX12, BMP7,
DSC1, MLANA, ALOX12B, SOX21, NETO2, INSYN1, PTPRM, STAT1, ECM1, CARD18, SLC2A8, VSNL1, ACP3, CXCL10, TRIB2, GGCT, CTSV, ESYT3, REEP1, CPA4, TOP2A, IFI27, NREP, HBB, HES6,
MLPH, C1QTNF5, APOLD1, S100A2, PLAAT4, CUL5, GMPR, DNASE1L2, MARCKSL1, NOD2, CYSRT1, ARNT2, PLBD1, SPRR2C, PMEL, POLB, TRIM22, PLAU, PIR, A2ML1

Down-regulated or lower (305):
A4GALT, ABI3BP, ABTB1, ACACB, ACADL, ACKR3, ACOX2, ACTG2, ADAMTSL3, ADH1A, ADIRF, ADRB2, ALCAM, ALOX5AP, ANTXR2, ANXA3, APOC1, APOD, ARHGAP44, ARL3, ASIP, AXL, BGN, BMP8B, BTC,
BTK, C1GALT1, C1orf115, CA9, CACNA1H, CARD9, CCER2, CCN1, CD14, CD1A, CD207, CD248, CD74, CDH2, CELF1, CEMIP2, CFD, CFH, CGNL1, CHAD, CIART, CILP, CKB, CLDN23, CLDN5,
CLDN8, CLDND2, CLEC2B, CLEC3B, CLIP3, COCH, COXFA4L2, CPA3, CPVL, CRABP1, CRY2, CRYAB, CSF1R, CTSG, CXCL14, CYP2W1, CYSLTR1, DACT2, DACT3, DCBLD1, DDIT4, DEFB4A, DIS3L, DLL1, DMTN,
ECHDC3, EFEMP1, EFEMP2, EFNB3, EGLN3, ELANE, ENO2, ENTPD1, ENTREP1, EPHB1, ERRFI1, F13A1, F3, FABP7, FAM107A, FAM25C, FAM25G, FBLN5, FCER1A, FCER1G, FHL1, FHOD3, FLNC, FMO1, FNDC1,
FOXQ1, FTH1P3, FUNDC2, GALNT16, GCGR, GFRA2, GJC2, GNG12, GNG7, GSTM3, H3-3B, HAUS7, HAVCR2, HCST, HERC5, HES4, HHEX, HLA-DMB, HLA-DOA, HLA-DPA1, HLA-DPB1, HLA-DQB1, HLA-DRA, HLA-DRB1, HLA-DRB5,
HLA-DRB6, HMGCS2, HOXC10, HSD17B13, ID4, IFFO2, IGFBP5, IL20RA, IL2RB, INHBB, IPO8, IQCN, IRX6, KCNJ2, KCNMB1, KRT17, KRT77, KRT9, LAMC3, LCE3A, LCE5A, LCP1, LDAF1, LDOC1, LEPR,
LHFPL6, LMO2, LOC100505715, LOC286367, LPCAT2, LPIN1, LY86, MAMDC2, MAP3K13, MCOLN2, MDGA1, MEOX2, MET, MFAP4, MGP, MICB, MROH7, MSRA, MT1A, MT1E, MT1G, MT1L, MT1X, MT2A, MYH14,
MYH3, MYOM3, NACA4P, NR3C2, NTM, OLFM1, OSR1, PALM, PANX2, PARM1, PCDHB2, PCOLCE2, PDGFRA, PDGFRL, PDK2, PDK4, PEG3, PELI2, PER1, PHLDB1, PHYHIP, PKIB, PLAC9, PLCL2, PLD6,
PLXNA1, PNCK, PNLIPRP3, PODN, POSTN, PPARGC1A, PPFIA4, PPM1M, PRKCA, PRKCB, PRMT2IP, PTGDS, RAB3IL1, RAC2, RASA4CP, RDH5, RECK, REST, REXO1, RGCC, RGMB, RHOB, RNASEH2B, RNF150, RNPC3,
RNY4, RNY5, ROR2, RORB, RPL26, RPRM, S100A4, SAPCD1, SARM1, SCARA5, SELENOM, SERPINA12, SERPINB2, SERPINF1, SLC27A3, SLC40A1, SLIT2, SLIT3, SLN, SLPI, SNAR-A1, SNHG5, SNORD12C, SNORD13, SNORD35A,
SNORD3A, SNORD3C, SNORD89, SNORD95, SNRNP200, SOX8, SP8, SPI1, SPRY2, SRFBP1, SSPN, SSPOP, STMN3, SURF6, SVEP1, SYBU, SYT17, TCN1, TF, TGFBI, TIMP3, TJAP1, TLN1, TMEM108, TMEM132B,
TMEM200A, TMEM47, TNF, TNFAIP3, TNS4, TOB1, TTC38, TYROBP, UBQLNL, UGT3A2, USP47, VSIG8, YBX2, ZBTB16, ZBTB45, ZCWPW1, ZNF135, ZNF177, ZNF256, ZNF415, ZNF418, ZNF471, ZNF480, ZNF525, ZNF540,
ZNF559, ZNF83, ZNF85, ZSCAN18, ZSWIM5

Set: psoriasis DOID-8893 human GSE53431 sample 813
Study: GSE53431
